# probucol-3223

Organism: Homo sapiens
Source: Harmonizome dataset CMAP Signatures of Differentially Expressed Genes for Small Molecules
Set type: small molecule perturbation
Association: gene-small molecule associations by differential expression of gene following small molecule perturbation
Measurement: gene expression by microarray

Increased expression (97):
- ACADS (acyl-CoA dehydrogenase short chain)
- ACE2 (angiotensin converting enzyme 2)
- ACO2 (aconitase 2)
- ALDOB (aldolase, fructose-bisphosphate B)
- ALOX5 (arachidonate 5-lipoxygenase)
- ARHGEF4 (Rho guanine nucleotide exchange factor 4)
- ARVCF (ARVCF delta catenin family member)
- ATP6V1C1 (ATPase H+ transporting V1 subunit C1)
- ATPAF2 (ATP synthase mitochondrial F1 complex assembly factor 2)
- ATXN2L (ataxin 2 like)
- BLTP3B (bridge-like lipid transfer protein family member 3B)
- CBFA2T2 (CBFA2/RUNX1 partner transcriptional co-repressor 2)
- CCL27 (C-C motif chemokine ligand 27)
- CCPG1 (cell cycle progression 1)
- CD58 (CD58 molecule)
- CDC25A (cell division cycle 25A)
- CDC25C (cell division cycle 25C)
- CFHR4 (complement factor H related 4)
- CFLAR (CASP8 and FADD like apoptosis regulator)
- CHRNB1 (cholinergic receptor nicotinic beta 1 subunit)
- CNOT3 (CCR4-NOT transcription complex subunit 3)
- CNOT9 (CCR4-NOT transcription complex subunit 9)
- COL13A1 (collagen type XIII alpha 1 chain)
- CXCR4 (C-X-C motif chemokine receptor 4)
- DIO2 (iodothyronine deiodinase 2)
- EFNA3 (ephrin A3)
- ENTPD1 (ectonucleoside triphosphate diphosphohydrolase 1)
- FAM76A (family with sequence similarity 76 member A)
- FCAR (Fc alpha receptor)
- FHL1 (four and a half LIM domains 1)
- GAS7 (growth arrest specific 7)
- GEMIN7 (gem nuclear organelle associated protein 7)
- GNAT2 (G protein subunit alpha transducin 2)
- GNG13 (G protein subunit gamma 13)
- GPR85 (G protein-coupled receptor 85)
- HES2 (hes family bHLH transcription factor 2)
- HLA-DQB1 (major histocompatibility complex, class II, DQ beta 1)
- ICA1 (islet cell autoantigen 1)
- IGHG1 (immunoglobulin heavy constant gamma 1 (G1m marker))
- IGL (immunoglobulin lambda locus)
- KCNJ5 (potassium inwardly rectifying channel subfamily J member 5)
- KIF2A (kinesin family member 2A)
- LIG3 (DNA ligase 3)
- LILRB3 (leukocyte immunoglobulin like receptor B3)
- MAP3K1 (mitogen-activated protein kinase kinase kinase 1)
- MAPK8IP3 (mitogen-activated protein kinase 8 interacting protein 3)
- MATN3 (matrilin 3)
- MFAP3L (microfibril associated protein 3 like)
- MIA (MIA SH3 domain containing)
- MPP1 (MAGUK p55 scaffold protein 1)
- NCF4 (neutrophil cytosolic factor 4)
- NCOR2 (nuclear receptor corepressor 2)
- NDRG2 (NDRG family member 2)
- NFATC1 (nuclear factor of activated T cells 1)
- NFIB (nuclear factor I B)
- NFKBIL1 (NFKB inhibitor like 1)
- NRTN (neurturin)
- NUP88 (nucleoporin 88)
- OCLM
- OPRL1 (opioid related nociceptin receptor 1)
- ORAI2 (ORAI calcium release-activated calcium modulator 2)
- PCDH1 (protocadherin 1)
- PIK3CD (phosphatidylinositol-4,5-bisphosphate 3-kinase catalytic subunit delta)
- PITX1 (paired like homeodomain 1)
- PLAC4 (placenta associated 4)
- PLK3 (polo like kinase 3)
- PLXNB1 (plexin B1)
- POU2F2 (POU class 2 homeobox 2)
- PPP1R14D (protein phosphatase 1 regulatory inhibitor subunit 14D)
- PPP5C (protein phosphatase 5 catalytic subunit)
- PRB1 (proline rich protein BstNI subfamily 1)
- PRELID3A (PRELI domain containing 3A)
- RNF125 (ring finger protein 125)
- RPL23AP32 (ribosomal protein L23a pseudogene 32)
- SAPCD1 (suppressor APC domain containing 1)
- SCRT1 (scratch family transcriptional repressor 1)
- SEMA6B (semaphorin 6B)
- SFTPB (surfactant protein B)
- SH3BP2 (SH3 domain binding protein 2)
- SIRT5 (sirtuin 5)
- SOCS3 (suppressor of cytokine signaling 3)
- SORT1 (sortilin 1)
- SPOCK2 (SPARC (osteonectin), cwcv and kazal like domains proteoglycan 2)
- SPON2 (spondin 2)
- TBL1Y (transducin beta like 1 Y-linked)
- TCP11L1 (t-complex 11 like 1)
- TLK1 (tousled like kinase 1)
- TMOD1 (tropomodulin 1)
- TMT1A (thiol methyltransferase 1A)
- TP53AIP1 (tumor protein p53 regulated apoptosis inducing protein 1)
- TRIM3 (tripartite motif containing 3)
- UBXN1 (UBX domain protein 1)
- UGT2B15 (UDP glucuronosyltransferase family 2 member B15)
- ZFP36L1 (ZFP36 like 1 zinc finger CCCH-type)
- ZFTRAF1 (zinc finger TRAF-type and ring finger containing 1)
- ZSCAN2 (zinc finger and SCAN domain containing 2)
- ZSWIM1 (zinc finger SWIM-type containing 1)

Decreased expression (99):
ABHD14A, AKR1C2, ANKRD2, ANKRD40, ARHGAP4, ARHGDIB, ARID3B, ARRB1, ART1, ASH1L, BAHCC1, BTF3P11, C14orf132, C22orf46P, C8ORF60, CARD8, CBLIF, CCDC198, CCDC85C, CDADC1, CES1, CFAP69, CIC, CIDEB, CLSPN,
CORO7, CRIP1, CRY2, CYP17A1, DEAF1, DNMT3A, DUSP13B, DYSF, DZANK1, EAF2, FAAH, FADS2, FKBP10, FLT4, GEMIN8, GIT1, GPATCH2L, GPX2, H2BC4, H4C4, HAMP, HNRNPA3P1, HOXC5, HOXD11, HSPA1L,
IL1RAPL2, KAT2A, KCNN4, KCNQ3, KIF13B, KLK5, LMO2, LRRC61, LYZ, MMP15, MVD, MVP, MYO1E, NAV2, NBEAL2, NPFFR1, ONECUT2, OR2F1, OR7E47P, PAIP2B, PARP12, PDK2, PIM2, PLD2, PODNL1,
RCOR3, RFTN1, RNF2, SDC3, SLC22A14, SLC68A1, SPIDR, STAB2, STAG3, SUZ12P1, SYNGR3, TAP1, TMEM120B, TNFSF9, TRAF2, TRPV1, TSPAN15, TTC23, TUBA3C, WDR91, ZNF134, ZNF16, ZNF510, ZNF767P
